# interleukin 28B_human_hepatocyte_GDS4390_ligand:183

Organism: Homo sapiens
Source: Enrichr library Ligand Perturbations from GEO
Set type: genes differentially expressed after treatment with a ligand
Resource: http://www.ncbi.nlm.nih.gov/geo/

Up-regulated or higher (328):
ACBD4 ACHE ACY3 ADPRS AKAP3 ALDOC AMT ANGPTL1 ANGPTL6 APOA4 APOA5 APOBEC3G APOC4 APOF APOL1 APOL3 APOL6 AZGP1P1 B3GNT9 BATF2 BCO1 BLNK BLZF1 BST2 BTC
BTN3A3 C11orf52 C17orf100 C17orf67 C3P1 C4A CA5A CARINH CCL16 CCL8 CD14 CD274 CD52 CDHR5 CEACAM1 CEACAM6 CIMAP1B CLEC2B CMPK2 CMTR1 CNP COXFA4L2 CSAG3 CTNNBL1 CTRL
CTSO CX3CL1 CXCL10 CYP11A1 CYP21A2 CYP2A6 CYP2A7 CYP2J2 DCP1A DDO DDX60 DDX60L DENND2D DHRS13 DHX58 DPM3 DYDC2 EIF2AK2 ENKUR EPO EPSTI1 ERV3-2 ESPNL ETV2 ETV7
EVA1C FANCA FBLN7 FLT3LG FXYD1 GAMT GBP1 GBP1P1 GBP4 GIMAP2 GMPR GNMT GSDMB GSDMD GUCA2A H19 H4C12 HCFC1R1 HCG4 HCP5B HDX HELZ2 HERC5 HERC6 HLA-E
HLA-F HLX HRCT1 HSH2D HSPB9 IFI16 IFI27 IFI35 IFI44 IFI44L IFI6 IFIH1 IFIT1 IFIT2 IFIT3 IFIT5 IFITM1 IGFLR1 IL22RA1 IL7 INTS12 IRF1 IRF7 IRF9 ISG15
ISG20 ITPKA ITPRIP JADE2 KIAA0040 KLHDC7B KLKB1 KNL1 KRTCAP3 LAMP3 LAP3 LGALS2 LGALS3BP LGALS9 LINC01587 LMO2 LOC100233156 LOC100287289 LOC100505880 LOC100505918 LOC100506831 LOC101927027 LOC284788 LOC401433 LY6E
LY6S-AS1 MAB21L2 MAK MAMDC4 MARVELD3 MASTL MFSD12 MLKL MND1 MOB3C MOV10 MROH6 MRPL17 MUC3A MUC3B MVB12A MX1 MX2 MYD88 MYO1F N4BP1 NAT8 NAT8B NEURL3 NLRC5
NMI NOD1 NOD2 NR1D1 NR1I2 NT5C3A NTNG2 NUB1 OAS1 OAS2 OAS3 OASL OPRPN OR2A7 OR52K3P PARP10 PARP14 PARP8 PARP9 PATL2 PCK1 PCOLCE PEBP4 PHACTR4 PHKA2
PIK3R3 PLA2G1B PLAAT4 PLEK2 PLEKHA4 PLEKHF1 PLSCR1 PNPT1 PPM1K PRKD2 PRMT7 PRR5 PSD4 PSMB10 PSMB8 PSMB8-AS1 PSMB9 PXK RABGAP1L RAD9A RASGRP3 RBM43 RFX5 RIGI RNF19B
RNF213 RNF31 RSAD2 RTP4 RXRG SAMD9 SAMD9L SAMHD1 SCAMP1-AS1 SDS SDSL SECTM1 SELENOO SERPINA4 SERPINB9P1 SERPINF2 SERTAD1 SHFL SIDT1 SIGIRR SIGLEC1 SKAP1 SLC13A5 SLC15A3 SLC23A1
SLC25A28 SLC27A3 SLC2A12 SLC37A4 SLC38A3 SLCO4C1 SLFN5 SMCO1 SMCO3 SOCS1 SP100 SP110 SP6 SPAG4 SPATA45 SSBP3 STARD4 STARD5 STAT1 STAT2 STIMATE SYNPO2 TAAR3P TAP1 TAP2
TBC1D17 TDRD7 TEKT4P2 TENT5A TENT5C TFF1 TFF2 TICAM1 TIGD3 TKFC TLR3 TLX1 TM7SF2 TMEM140 TMEM187 TMEM86B TMEM92 TNFRSF11A TNFSF10 TNFSF13 TNFSF13B TRAFD1 TRANK1 TRAPPC6A TREH
TREX1 TRIM21 TRIM22 TRIM26 TRIM38 TRIM5 TRIM56 TRIM6-TRIM34 TRIM69 TYMP UBA7 UBE2L6 UBQLNL UPP2 USP18 USP30-AS1 VAMP5 VWCE XAF1 ZBTB42 ZC3HAV1 ZCCHC2 ZFY-AS1 ZG16 ZNF107
ZNF684 ZNFX1 ZRSR2

Down-regulated or lower (271):
ABCC1, ABHD3, ACTL6A, AGO2, AHNAK2, AHR, AIRIM, AKAP12, ALDH1A3, ALKAL2, ALPK2, ANKRA2, ANKRD1, ANKRD20A5P, ANXA3, APPL2, ARHGEF3, ARL13B, ARRDC3, ARRDC4, ASAP2, ASPM, ATP2B1, ATP8B1, BAG5,
BCAT1, BCLAF3, C4orf54, CALCB, CAV1, CCDC68, CCL2, CCN1, CCN2, CCNA2, CEMIP2, CHAC2, CISH, CKAP2L, CLYBL-AS2, CMTR2, COL16A1, COTL1, CPOX, CRIM1, CRY1, CTSLP8, CXCL8, CYP7A1, DCK,
DCPH1, DEPDC1B, DKK3, DLGAP5, DTD2, DUSP14, DUSP5, EDN1, EEIG2, ELOVL7, EML1, EOGT, EPDR1, ETS1, FAM13B, FAT4, FBXO30, FBXW10, FGF13, FGF2, FGF7, FHL2, FIBIN, FKTN, FLNA,
FLNC, FOLR3, FOSL1, FOXM1, FRMD6, FSTL3, FZD6, GEM, GLDC, GLIPR1, GLIS3, GNA13, GNAI1, GOLGA6L5P, GPATCH11, GPRC5A, H2BC4, HEATR5A, HERC3, HIF1A, HMG20A, HMMR, HSPB8, IL18, INSC,
IQCB1, IRS2, ITGAV, ITGB6, JAKMIP3, KBTBD8, KCNK6, KCTD9, KDM1B, KIF18B, KIF20A, KIF4A, KLF10, KRT80, KRT8P12, L3MBTL4, LBH, LINC00294, LINC00862, LINC01560, LIPH, LMCD1, LOC100268168, LOC100289049, LOC100506748,
LOC100506948, LOC100506979, LOC100507025, LOC285178, LOC338620, LOC401068, LOC401317, LOC645984, LOC646214, LPCAT1, LRRC57, LYSMD3, MAD2L1, MANSC1, MAP1B, MAP4K3, MARCKS, MB21D2, MCAM, MEIOB, MGC70870, MICU3, MISO1, MLLT11, MORC4,
MSN, MSRB3, MTHFD2, MTPN, MYL9, MYPN, NABP1, NANOS1, NCAPD3, NCEH1, NCK2, NCSTN, NEXN, NIBAN1, NORAD, NPPB, NPTN, NRAS, NRCAM, NTN4, NUAK2, OLAH, OSBPL3, OTUD3, OTUD6B,
PALM2AKAP2, PARG, PEG10, PF4V1, PGF, PIGW, PKIB, PLS1, PNMA1, POLR1G, POTEKP, PPIP5K2, PPP1R15B, PSG7, PSPH, PTPN14, QPCT, RAB27B, RAB6B, RACGAP1, RAI14, RAPGEF6, RBM24, RGPD4, RHOBTB1,
RP2, RPL21P19, RRAS2, RRM2, RRM2B, RUMY4, RUSC2, SACS, SCN9A, SERINC5, SERPINB2, SHPRH, SLC16A4, SLC16A7, SLC19A2, SLC22A15, SLC26A2, SLC2A2, SLC31A2, SLC35F2, SLC39A10, SMKR1, SNAI2, SOCS2, STC2,
STK38L, TAGLN, TCEAL9, TCERG1, TGFB1I1, TGFB2, THAP9-AS1, THBS1, THSD1P1, TIGAR, TIMP3, TIPARP, TMA16, TMEM158, TMEM170B, TMEM237, TNFRSF21, TPM4, TPX2, TRMT10A, TRNP1, TVP23B, UBE2Q2, UBQLN2, UCHL1,
UGT2A3, ULBP2, UNC5CL, USP32P2, VPS13A-AS1, WASF1, ZBTB34, ZBTB41, ZDBF2, ZIC2, ZMIZ1-AS1, ZNF280C, ZNF367, ZNF470, ZNF542P, ZNF571, ZNF623, ZNF670, ZNF674-AS1, ZNF850, ZNG1F

Study: GDS4390
